GSE224311 3 V 4 CHAETOCIN HUMAN
Homo sapiens, Enrichr library RummaGEO DrugPerturbations 2025

Study: GSE224311
Set type: genes differentially expressed after treatment with a drug or compound
Resource: https://rummageo.com/

Up-regulated or higher (975):
ABCA1, ABCC1, ABI3BP, ACBD3, ACBD5, ACOT11, ACOT7, ACTC1, ACTR3C, ADAMTS2, ADAMTS9, ADAP1, ADCY8, ADGRB3, ADGRL4, ADRA2C, AFF2, AGO2, AGPAT1, AGPAT4, AHCY, AHR, AIG1, AKAP12, AKIRIN1,
AKR1B1, ALCAM, ALOX5AP, ANAPC15, ANGPTL2, ANLN, ANO3, ANO4, ANP32E, ANTXR1, AP2M1, AP3M2, APBB1IP, APBB3, APOBEC3B, APPL2, ARF1, ARHGAP11A, ARHGAP27, ARHGEF28, ARL5B, ARL6IP1, ARL8B, ARMC7, ARPC1A,
ASB1, ASF1B, ASNS, ASPM, ASTL, ATAD5, ATF5, ATG10, ATG13, ATOH8, ATOSA, ATOSB, ATP5F1B, ATP6V0C, ATP6V0D2, ATP6V1D, ATP6V1E1, ATP6V1G1, ATP6V1H, ATXN1, AURKA, AURKB, AVIL, B3GALNT1, B3GAT3,
B4GALT1, BACE1, BARD1, BCAT1, BCL2, BCORL1, BDKRB1, BDNF, BIRC2, BIRC5, BLOC1S6, BMF, BMP6, BOD1, BRCA1, BRD8, BRPF3, BUB1, BUB1B, BUB3, BUD31, C14orf132, C4orf46, CACNG4, CADM1,
CANX, CAPNS1, CASP4, CCDC150, CCDC18, CCDC85A, CCDC85B, CCNA2, CCNB1, CCNB2, CCNF, CCNI, CCSER2, CD151, CD22, CD24, CD248, CD276, CD44, CD68, CDC20, CDC25C, CDC42EP3, CDCA2, CDCA3,
CDCA5, CDCA8, CDH2, CDH4, CDIN1, CDK1, CDK19, CDK4, CDKN2C, CEBPA, CEBPB, CELSR1, CENPE, CENPF, CENPI, CENPM, CENPN, CENPU, CENPW, CEP128, CEP152, CEP55, CEP85, CEP97, CETN2,
CFAP73, CFL2, CGGBP1, CHAF1A, CHRM2, CHST3, CHTF18, CILP, CIP2A, CKAP2, CKAP2L, CKAP5, CKB, CKS1B, CKS2, CLASP2, CLCN4, CLCN7, CLDN23, CLIP1, CLK4, CLTA, CLTCL1, CNTLN, COL14A1,
COL16A1, COL18A1, COL1A1, COL4A1, COLGALT2, COMP, COQ2, COXFA4L3, CPAP, CPEB1, CREB3L2, CREBRF, CRIM1, CRISPLD2, CRLF1, CS, CSE1L, CTAGE8, CTDSP2, CUL4B, CUTA, CXCL14, CXXC1, CYGB, CYP19A1,
CYP26B1, CYTH3, DACT1, DAZAP2, DBF4, DBF4B, DCAF11, DCBLD1, DCK, DCLK1, DCTN1, DCTN3, DCTN4, DDI2, DDIAS, DDR1, DENND5B, DEPDC1, DEPP1, DEPTOR, DGKI, DHDDS, DHX34, DIAPH3, DKK1,
DLGAP5, DLX1, DLX2, DLX3, DNAAF3, DNAJB11, DOCK5, DOK5, DPH5, DPP4, DPYSL2, DPYSL3, DROSHA, DSPP, DTD1, DTNA, DTNB, DUSP10, DUSP12, DUSP2, DYNC2I2, DYNLT3, DYSF, E2F7, EAPP,
ECT2, EEA1, EFL1, EFR3B, EGFL7, EGLN2, EIF1, EIF2S3, ELAPOR2, EMCN, EN1, ENAH, ENC1, EOMES, EPAS1, EPHA4, EPHB1, ERCC6L, ERLIN1, ERLN, ESCO2, ESPL1, EXOC1, EXTL3, EZR,
FABP5, FAM171A1, FAM171A2, FAM20C, FAM241A, FAM43A, FAM81B, FANCD2, FANCI, FASTKD3, FAT3, FAXDC2, FBLN2, FBXO32, FBXO9, FCRLA, FEZ2, FGFR2, FGFR3, FGFRL1, FIRRM, FKBP1A, FLRT1, FLRT2, FNDC1,
FNIP2, FOSL2, FOXF2, FOXK1, FOXL2NB, FOXM1, FOXO1, FOXQ1, FRAS1, FRMPD3, FST, FTO, FUCA1, FUCA2, FUT6, FZD1, G0S2, G2E3, GABRA5, GABRQ, GAD2, GADD45B, GALM, GALNTL6, GAS2L3,
GASK1B, GATA2, GATA6, GDPD5, GEN1, GET1, GFPT1, GHITM, GID4, GLCCI1, GLDN, GLRX3, GMNN, GNAI2, GNG2, GNPDA1, GOLM1, GOPC, GPAA1, GPC4, GPCPD1, GPR137B, GPR156, GPRC5B, GRAMD4,
GREM1, GREM2, GRIN2A, GSE1, GTF2A1, GTPBP2, GTSE1, GUK1, GZF1, H2AX, H2AZ1, H2AZ2, H2BW2, H3-3B, HACD1, HACD2, HAPSTR1, HASPIN, HBG1, HCN2, HECW2, HENMT1, HEY1, HFE, HIP1,
HIVEP2, HJURP, HLTF, HMG20A, HMGA1, HMGB1, HMGB2, HMGB3, HMGN1, HMGN2, HMMR, HMOX1, HNRNPA1, HNRNPC, HOMER2, HOOK2, HSD17B11, HSD17B4, HSP90B1, HSPA14, HSPA9, HSPB6, HSPB7, HSPB8, HSPD1,
HSPG2, HTRA1, HYOU1, ID1, ID2, ID3, ID4, IDH2, IER5L, IFT25, IGFBP3, IGFBP4, IKZF1, IL13RA1, IL7R, INCENP, INTS6L, IQGAP3, ISCU, ITGA2, ITGA3, ITGA6, ITGBL1, ITM2C, ITPR1,
ITPRID2, IVNS1ABP, JKAMP, JMY, JPT1, KANK1, KANK4, KATNAL1, KAZALD1, KCMF1, KCNC4, KCNS2, KDM3A, KHDRBS1, KIAA0586, KIAA1549L, KIF11, KIF14, KIF15, KIF18A, KIF18B, KIF20A, KIF20B, KIF22, KIF23,
KIF24, KIF27, KIF2C, KIF4A, KIF7, KIFC1, KLF10, KLF11, KLF4, KLHDC7B, KLHDC8B, KLHL21, KLHL24, KNL1, KNSTRN, KPNA2, KRT18, KRT7, KRTAP3-3, L3HYPDH, LACC1, LACTB, LAMA2, LANCL1, LDB2,
LDLRAD4, LETMD1, LGALS9, LGMN, LIMCH1, LIMK2, LMNB1, LRIF1, LRRC20, LRRC8A, LRRN3, LSM4, LY6K, LYPLAL1, M6PR, MAD2L1, MADD, MAFB, MALL, MAN1C1, MAP3K2, MAP3K4, MAPK13, MAPK6, MAPRE2,
MARCHF8, MATN2, MBNL2, MBTPS2, MCAM, MCHR1, MCM4, MCM7, MCOLN1, MEGF6, MELK, METRNL, METTL15, METTL9, MEX3B, MFAP3L, MGAT4B, MGP, MICOS10-NBL1, MICU1, MID1IP1, MIS18A, MITF, MKI67, MMD,
MMP12, MMP14, MMP15, MMP3, MN1, MOB4, MPHOSPH10, MPHOSPH9, MRAS, MREG, MRPL37, MSH2, MSH5, MT2A, MTBP, MTCL2, MTHFD2, MTSS1, MTURN, MXD3, MXI1, MXRA8, MYBL1, MYBL2, MYBPH,
MYEF2, MYOCD, MYOM3, MZT1, N4BP3, NACC2, NAP1L1, NARS1, NASP, NAV2, NCAPD2, NCAPD3, NCAPG, NCAPG2, NCAPH, NCOA4, NCS1, NCSTN, NDC1, NDC80, NDRG4, NDUFA2, NDUFA7, NDUFC2, NEIL3,
NEK2, NEMP1, NEURL1B, NFASC, NFKBIA, NHERF2, NIBAN1, NID2, NINJ1, NMNAT2, NMT2, NOG, NOTUM, NPAS1, NPC1, NPM1, NPR2, NPTX2, NPY4R2, NQO2, NR1D1, NR1D2, NRDC, NSMCE1, NUDT12,
NUDT4, NUF2, NUP37, NUPR1, NUSAP1, OAF, ODF2, ORC3, ORC6, OSBP, OSBPL9, OSR2, OSTM1, OXSR1, P4HA2, P4HB, PABPC1, PABPC4, PACS1, PAG1, PAK4, PALS1, PAMR1, PARG, PARPBP,
PBK, PBX3, PCDH10, PCK2, PCLAF, PCM1, PCOLCE2, PDCD4, PDE11A, PDE5A, PDIA3, PDIA4, PDIA6, PDK2, PER3, PFKP, PFN2, PGM2L1, PHACTR2, PHF19, PHGDH, PHLDB1, PHTF2, PIEZO1, PIK3IP1,
PIK3R4, PIM3, PIMREG, PINK1, PITX2, PKD1L2, PLAUR, PLCB4, PLCD3, PLD5, PLEKHA6, PLEKHA7, PLEKHB2, PLIN2, PLK1, PLK2, PLK4, PLXNA3, PMM1, POC1A, PODXL, POLK, POLR2A, POU2F1, PPIP5K2,
PPP1R12A, PPP1R15A, PPP2R1B, PPP2R3A, PRADC1, PRAG1, PRC1, PREB, PRKAR2B, PRLR, PRMT9, PRNP, PROC, PRPS1L1, PRR11, PRR5L, PRRX2, PRSS37, PSAT1, PSG5, PSIP1, PSMG2, PSRC1, PTPN1, PTPN23,
PTPRN, PTTG1, PXDN, PYROXD1, RAB27B, RAB31, RAB33B, RAB3B, RAB9B, RACGAP1, RAD21, RAI1, RALY, RANGAP1, RAP2A, RARRES2, RASA4, RASA4B, RASD2, RASL11B, RASSF2, RBBP9, RBM24, RBMX, RBPMS,
RCAN2, RCBTB1, RDH10, RDX, REPIN1, REST, RETREG2, RFC3, RFC5, RGCC, RHOU, RNASEH2A, RND3, RNF13, RNF26, RNF5, ROGDI, RPGRIP1L, RPL26L1, RPN2, RPS12, RPS4Y1, RPS6KA5, RRAGC, RRM1,
RRM2, RSL24D1, RSPO2, RTCA, RTTN, RUMY4, SACK1D, SACK1G, SAE1, SALL1, SAMD11, SAMD4B, SAP130, SAPCD2, SARS1, SATB2, SCAMP1, SCAMP3, SCARA3, SCARB2, SCARF2, SCUBE3, SEC24B, SEMA3B, SEMA6D,
SERINC2, SERPINB1, SERPINB6, SGCG, SGO1, SGO2, SH3BGRL3, SH3BP4, SH3BP5L, SHCBP1, SIRPA, SIX1, SIX4, SKA3, SLC16A2, SLC16A5, SLC1A1, SLC25A21, SLC25A5, SLC26A2, SLC2A4, SLC37A2, SLC38A1, SLC38A2, SLC38A6,
SLC41A1, SLC43A2, SLC6A8, SLC7A5, SLC8A1, SLC9B2, SLTM, SLU7, SMAD6, SMAD7, SMAD9, SMIM14, SMIM29, SMPD1, SMYD3, SNAI1, SNAI2, SNX20, SOCS2, SOS2, SOST, SOX4, SOX9, SP100, SPAG5,
SPAG9, SPC24, SPECC1, SPNS1, SPTLC2, SQSTM1, SRP9, SRRM3, SSBP2, SSR2, SSX2IP, ST13, STAM, STARD7, STARD8, STC2, STEAP3, STIL, STK24, STK26, STK35, STK39, STMN1, STON1, STRN,
SULT1C4, SUV39H2, SYCP3, SYNE2, SYNPO2, SYT14, SYTL5, TACC3, TACR1, TAF9B, TARS3, TAS2R19, TBC1D2, TBX3, TBX5, TCF19, TDP1, TDRD10, TEDC2, TEF, TENM3, TESMIN, TGFB1, TGFB2, TGFB3,
THBD, THNSL1, TICRR, TIMELESS, TIMP3, TIPARP, TJP2, TK1, TLE1, TMEM131, TMEM192, TMEM212, TMEM38B, TMEM47, TMOD2, TMPO, TMPRSS4, TMSB15C, TNS3, TOP2A, TOPBP1, TPD52L1, TPM1, TPRG1L, TPST1,
TPX2, TRAK1, TRAPPC11, TRHDE, TRIM28, TRIP13, TRMT5, TRMT9B, TRNP1, TROAP, TSC22D3, TSEN15, TSHZ1, TSNAX, TSPAN11, TTC7A, TTF2, TTK, TTR, TUBB3, TXNDC16, TXNRD1, TYMS, TYRO3, UAP1L1,
UBA52, UBB, UBE2C, UBE2S, UBE2T, UBE4B, UBL4A, UBR7, UCP2, UGGT1, UGGT2, ULK1, UPF3B, USP19, USP33, USP40, VASN, VPS35, VPS41, VWA8, WASHC2A, WBP11, WBP2, WDR62, WNK2,
WNT10B, WRAP53, XIAP, XPO1, XRCC2, YIPF5, YIPF7, YWHAQ, ZBTB1, ZCCHC14, ZER1, ZFAND5, ZFP36, ZFYVE26, ZMIZ1, ZNF213, ZNF442, ZNF503, ZNF536, ZNF560, ZNF608, ZNF664, ZNF836, ZWILCH, ZWINT

Down-regulated or lower (1154):
MRGPRF, GOLGA3, FNDC3B, DPEP2, H1-2, TMEM184B, PLS3, PCBP3, CCBE1, CNN2, SSH1, SSTR1, SDC3, PDGFRB, C1S, NRG1, CTIF, UBA5, CTSB, TGFBR2, MAN2A1, DAPK2, PTPRD, SLC38A4, KCNQ3,
IFT80, TTYH3, ARRB1, HAS2, PPP1R3F, LAPTM4A, PKP4, SPATA18, TRIOBP, PHC1, KCNK2, NNMT, PKD1, HELZ2, ST6GALNAC4, ITGB5, PIK3R3, AMIGO2, APP, CD99, IFITM2, ABL1, HLX, ZDHHC9, RAB18,
MALT1, KLHL25, MRPS24, PTGS2, IGDCC4, SVEP1, CCDC80, LSAMP, NFIX, MAP7, OLFML3, BACE2, MTCL1, HNMT, SLC37A3, TNS1, ARMC9, SMARCA1, MAP3K14, BMERB1, TBCK, TSPAN6, TMED3, EMILIN1, B4GALT5,
SLIT3, SLC1A3, TNFAIP8, SLC22A17, ZNF865, ATP8B1, TXLNA, PSMB10, NR2F1, DMPK, LPIN3, FLOT2, USP32, KIT, WDFY2, TACSTD2, RIPOR2, PUF60, SAMD4A, SETBP1, CD81, ARFGAP1, SOCS3, MAPKAPK2, TMEM65,
CDC50A, RIN3, NRP1, SPON2, CEP170B, MOXD1, SYT7, REEP3, ISYNA1, ALDOC, CHN1, SOS1, RASA2, HDAC4, SEPTIN11, ABAT, PRSS12, AOX1, HEXD, PTPRS, ST3GAL5, LRRK1, NOTCH2, LPCAT3, PML,
SMIM44, TRIM47, SLC16A3, RAD23B, TUBB, WIPF1, CDK6, SRF, LNX1, MRPS5, OGFRL1, PI4K2B, IKBIP, DUSP7, SPRY1, SGSM2, SFTPA2, FKBP9, CD63, PLSCR4, TUBB2A, MTLN, APCDD1, CARNMT1, SDC4,
MYO1E, TMEM35B, ISG20L2, MTX3, TEAD1, EMILIN2, FYCO1, CRTC3, COL12A1, ARHGEF6, RNPEPL1, SETD5, ZMAT3, ZCCHC9, TSPAN3, ETV1, NEDD9, AXIN2, PHLDA3, TP53I11, COMT, BIN1, VPS9D1, DENND2B, ANPEP,
EME2, MSANTD3-TMEFF1, LRIG3, MAP1LC3A, DHRS3, ANKRD13D, ANTXR2, HMGCS1, UGDH, MEIS3, NCOA3, S1PR2, NHSL2, AIMP1, ADIPOR2, TNFSF4, C11orf96, ZHX3, SERPINF1, SLTM, LHX9, RIOK2, BMPER, TIMP2, PDGFC,
KREMEN1, LIFR, MPZL1, DPT, MAMLD1, HMGCR, ADAM33, SPRY2, CC2D1A, HSPA1A, CCDC170, SLC2A10, GLMN, SH3RF3, CGRRF1, GRAMD2B, IGF1R, ITGA11, SLC5A3, RAB6B, AK4, EPSTI1, TBC1D16, BHMT2, GMIP,
SGMS2, MAPRE2, RNF152, KCNJ15, OSR1, GRIA1, PJA1, TNRC18, ZNF385D, TCF7L1, DGAT1, TSPAN9, OPN3, BCAP29, HEG1, MASP1, DHCR24, STAT5B, CLEC12A, KCNIP3, SCGB1D1, PTGFRN, VCAN, S1PR3, SHC1,
DVL3, DPYD, GMPPB, JCAD, MRTFA, PDLIM5, ZBTB47, JPH2, ZFP36L2, SCAI, C2CD2, SPRED3, OBSL1, ERBB2, NDST1, CALD1, PRRC2B, GRIA3, POU2F2, PTGFR, B4GALNT4, FOXD4L1, TMTC2, GPER1, GPX1,
TCEA3, EVA1A, NR2F2, LOXL4, C1orf198, TRAM2, VOPP1, STXBP5, RNF157, LOXL3, SEC14L1, CFAP410, ZFP36L1, FBLIM1, CYP51A1, ZEB1, UBE2Z, TRIB2, BAX, P3H1, GPR153, SYDE1, ATP9A, RABGAP1, AMPD2,
DLG5, TEX2, SSR1, TEAD3, RAI14, KIF26B, PTPN14, TSPYL2, GBE1, LIN7A, ST3GAL2, STARD13, MAST2, ZNF276, SLC44A1, AGRN, STK40, RNASE3, PTPN13, SGIP1, PIP5K1A, CD9, ABHD8, H1-0, CPNE2,
ELFN1, OSMR, IGF2BP2, PODN, CHSY1, TSPO, FIBIN, GABBR2, MFAP2, FMNL2, CLDN11, INO80, HIVEP3, PANX1, PLOD2, CLEC14A, PLPP1, AEBP1, DUSP5, FARP1, CSNK1D, KIAA0930, TLE5, SLC25A37, UCK2,
CHD3, FAM131A, MMP17, PPME1, TSLIG3A, ANGPT1, ABCC4, C10orf105, ACTN1, LOXL2, PARVA, HGSNAT, PRELP, SHROOM2, LAMA5, MTMR1, APOL4, LAYN, MEX3C, KRCC1, STAC, IGF2, POPDC1, EGR1, ACOT9,
CD302, DNPEP, MAN2C1, ACAA1, GGTA1, GMEB2, C11orf24, EMB, JADE1, PKIG, FBXW5, SGSH, PYCR1, TUBB6, C1orf21, EML4, SLC9A9, S100A10, SPACA3, RFX7, CRYBG1, FBXO42, DRAM1, BCAM, PRKCA,
GLIS3, GJA1, ENPP2, KDELR2, KLF9, ADH1B, MOB3A, UAP1, CHST2, RAPH1, FZD7, APOL3, PCDH7, CPXM2, FMNL3, TLE2, ARHGAP31, FKBP10, ZNF219, CACNA1C, ITGB8, WDR45, ANK2, PAPPA, YES1,
CSNK1G2, MCC, UPF1, PITPNM1, ARSJ, LY6E, ITGA1, BTBD19, PGRMC2, AMOT, TWF2, LTBP3, PLTP, FOXD1, ELOVL6, BCL3, SMG6, EPB41L2, ARHGEF3, VAMP4, JUP, AJAP1, BNC2, GBP1, USP53,
IKBKB, PLAT, NUP98, QTMAN, KCNH8, HAL, CTSK, SRPX2, MDGA1, DCHS1, LRP5, SQLE, NOVA1, TBL1X, STK17A, ARHGEF40, RCAN1, NTN4, TMEM131L, GSTM3, MTRFR, IGFBP5, LPP, CYFIP2, TTLL7,
COLEC12, STAT6, MUSK, SLC2A1, PLSCR1, KANK2, IL16, CASS4, SELPLG, CDV3, PRXL2C, SIPA1, CPQ, CLEC2A, TNXB, TMPRSS12, PTX3, NFKB1, EHD4, MEST, CSRP2, ALDH1B1, TNFRSF11B, GCN1, ACSL3,
C1RL, LYPD6, MYADM, RFLNB, CRABP2, SLC15A3, NOL6, GPSM2, NHS, TRPS1, H6PD, PLCB1, ORAI2, IMPDH1, KRI1, ZYX, BAHCC1, FKBP8, AMPH, PTPRK, RPIA, ROBO2, BLTP2, GNA12, ATP11A,
ZNFX1, CMTM3, DUSP6, PRRX1, CACNA2D3, PLAU, TNNC1, RPS19, GYPC, ATP13A3, TPST2, ARG2, KDM5C, DOCK4, DAAM2, AGPAT3, CD82, PGM1, CIAPIN1, MAP4K4, SMARCA2, ADGRA2, RASGRP1, P3H3, EHD2,
ANXA11, ZNF598, FGF7, NME4, PSD3, TRIM44, CLEC1B, TMEM63A, CTSC, NF1, PTPRE, NRN1, INHBB, TUBB2B, STAT3, DHCR7, DEGS1, MYO10, CLIP2, PRR5, ASPN, PRSS23, BCAR3, PLXNB2, TAPBP,
NEK7, GNG11, TGFBI, DLST, PDGFRA, SNRNP70, TLN1, CGNL1, CTDSPL, SSU72, ITSN1, ZCCHC24, NBPF26, GLIS2, DNAJC5, TRIP10, SLC39A14, PEAR1, SLC25A23, HIF1A, SNX17, THBS1, SLC9A7, DOCK10, ILK,
CREB3L1, PLOD1, PLPP3, DUSP29, YBX3, ZNF106, BLCAP, MYCBP2, TOB2, CCM2, EN2, LMCD1, KDM2A, ADGRB2, AKR1C3, C1R, MTSS2, SPTBN1, EIF2B3, ASPH, OMD, IDI1, NFKBIZ, FGF1, CNN3,
TMEM214, LMNB2, RCOR2, SASH1, CAV1, IL6, FRMD4A, KLHDC3, ITPRIP, MSMO1, TSKU, SLC1A2, ANKS3, RBMS1, SMURF2, CFAP97, DHX38, IFITM1, MORC4, DNHD1, LGR4, TRO, CAMK2G, EHBP1, ZBTB38,
CDH11, MAN2B2, LUM, SAMD14, GPR161, QPRT, MTMR4, TNFRSF19, ECM2, TBC1D10A, CDX1, TMEM171, CCDC136, SLC38A10, EPHA2, SLIT2, KDM4B, SBNO2, BOC, ADAMTS6, SRRM2, INPP4B, TMEM45A, DNM1, GAS1,
PHKA1, PCDHGC3, ZBTB7A, ASS1, C1orf115, ADAM12, MTUS1, SC5D, RTF2, FAM167B, UBA7, TMEM39A, ZRSR2, BMPR2, COL21A1, SNX9, TRIL, RAB3IL1, MFAP4, WNT2, SH2D4A, P4HA1, CNTNAP1, IGSF10, NFIB,
ARHGAP26, TENT5C, ARF6, PTPN21, PLCL2, LDLR, FASN, HDAC7, PHTF1, RRBP1, ADGRG6, CHRM3, HRH2, FADS2, MUC1, TRIM22, THBS2, IRF2BPL, COL7A1, DCN, KHDRBS3, ADH5, SNX18, LRP10, HNRNPC,
LIMS1, STOM, MINDY2, PCSK5, KLHL42, SLC39A13, ARHGAP29, STING1, CYBRD1, TRPV2, ADM, PARP14, CCDC86, PARP9, RASSF3, PFKFB3, RIOX2, ZFHX3, LIMA1, MTCH1, ARID5A, MACF1, SAMHD1, GLI3, MRPS6,
COL5A2, GLRB, PRR16, NRSN2, SERTAD4, DPY19L3, SLC46A3, CCDC124, DR1, ALDH1A3, HIC1, PMAIP1, NTN1, TSHZ3, LMBR1, UNC13D, STXBP6, AMOTL1, EFNB2, CTBP1, FHOD1, ATP1A4, SPRED2, SREBF2, PROC,
ABCA13, TBL1XR1, SLC9C1, FGFR1, HDGF, FKBP14, GAL3ST4, TRERF1, ZNF217, ACKR4, BICC1, KCTD10, GNPNAT1, PPP1R9B, CCDC50, ANKRD13A, ADD3, LOC102724560, TSC22D1, OLFML2B, CTXN1, XPC, GDE1, GALNT5, SCG2,
TXNRD2, DKK2, CDR2, DAB2, FBH1, HLA-E, POSTN, ZNF469, LUZP1, IQSEC1, LTBR, ARHGAP18, ARFIP2, JUND, PLXNA1, PIP5K1C, MMP1, TSPAN5, ARAP1, PDE4A, SLC39A8, COL5A1, C6orf89, SSR3, SPRED1,
FMO4, P2RY2, MLLT6, ITM2C, DGCR8, COL1A2, PLCB3, TBC1D9B, LTBP1, FIP1L1, APCDD1L, PTGES2, SGCD, DENND1A, XG, ADAMTS14, LDHA, EFCAB14, WNT5A, SGK1, SMAD1, DDAH1, PRG2, LZTR1, PIEZO2,
CEMIP2, MBNL1, MSRB3, YEATS2, MVD, MVP, DNALI1, EHD3, IRX2, SEPTIN6, BNIP3, BMP2K, RNF150, KITLG, TMEM120B, PHYHD1, RFLNA, GAS6, NHSL3, RCN1, SCN8A, RGMB, INSYN2B, PCGF5, RGS4,
DLC1, PLEKHG1, CCL2, FBLN1, MGAT5, FAAP100, POTEF, LITAF, PCDHGC5, SH3D19, BNIP3L, AJUBA, INHBA, SOAT2, CCN5, FYN, CCN4, AP1S2, SLC38A5, TRIM65, UBTD2, NFAT5, GLS2, COL27A1, JAM2,
ECH1, TWSG1, LRRC32, DOCK6, TGFBR3, MKLN1, TMEM158, STK10, NELFCD, TFE3, GNA14, SECTM1, ARHGAP23, MMP12, ZSWIM4, PDPN, CAPN2, PDE4DIP, IL1R1, BCAR1, NPAS2, COL5A3, SLC25A32, GAGE10, FKBP1C,
ITGA4, METAP1, CUEDC1, C1QTNF6, FRMD6, B4GALT2, RGS3, CNOT12, PVR, RFPL4B, CPSF1, COL6A2, ACTR1B, TFAP2C, ENTR1, LRRC15, SLC2A3, DUSP4, DNAJA1, NBPF14, PNPLA3, EPX, PEAK1, EEIG2, CYFIP1,
MAPK8IP3, CARD9, EXOC7, NLGN2, FILIP1L, ENO3, FBLN7, AASS, CORO2B, COL8A1, MOB3C, TANK, KCNMA1, ARHGEF25, STAT1, RCAN2, COL11A1, MYL9, SGSM3, DDB2, OTUD7A, SH2B3, SPON1, IER5, SERPINE1,
NDRG2, PPARD, ENG, SMIM3, ST3GAL1, RRAS2, RHOBTB1, TGFBR1, TNFRSF1A, PGRMC1, NAB1, AK1, VCL, UBE2H, PARD3B, LIMS2, FAM120A, IER3, SYNPO, CTSZ, PPL, IFITM3, GDNF, SPEG, AFF1,
ACSS1, NKD2, ATP2A2, SOD2, EFNB1, TMEM248, MYLIP, SDC2, ADAMTS12, UGP2, VSIR, LRATD1, MIER2, THY1, CPT1C, RAB32, PHC2, TMEM98, NRP2, CNOT3, MLLT1, SEPTIN9, ST6GALNAC6, VASP, ACAD11,
S100A4, OLFML2A, WASF3, RHOJ, AOPEP, TWIST2, TTC28, NQO1, SLC25A45, SYTL2, DSE, TUFT1, SNTB2, ZNF668, MINDY4, OGN, SYNE3, CYBA, ABHD17C, COL8A2, KIRREL1, PDGFRL, ADAMTSL1, GAS7, ZNF367,
ADARB1, PXK, TPCN1, ACACA, PLPPR2, MGLL, DLG1, EVC2, RORA, SEMA5A, FLNC, PCNX1, APOL2, PPP3CA, SH3GLB2, LHFPL6, LOXL1, TRAM1, LAMC1, GLUL, CPED1, COL15A1, COL6A1, EHBP1L1, MICAL2,
F3, NFATC4, ANO6, PNPLA6, MAP2K7, MYO1B, ABCA8, ASIC1, ALPK2, WNT11, EMP1, ST6GALNAC5, NDNF, PLEKHH2, PALS2, OSBPL5, RNF145, SPARC, ZDHHC16, KAT6B, TUBA1A, ADCY8, WWTR1, HUNK, NEXN,
PALLD, DTX3L, PLA2R1, ACVRL1, TTC39C, PFKL, ATP1B3, IL6ST, KCNJ6, EVL, PTPRF, UQCR11, GSN, COL10A1, STK32B, DAB2IP, EXT1, CHPF2, NES, TMEM64, PDGFD, TAX1BP3, FSCN1, IMPA2, GFRA1,
TTC3, RBPJ, SUGCT, GBP2, EPHB3, NIBAN2, MYO1D, SCD, FGF5, NT5DC2, LGALS3BP, CCDC149, KCTD12, BAG2, SHANK1, ATP11B, TBC1D2B, AKT2, RANBP3L, LRRN4CL, IL10RB, VSTM4, ANKRD44, ARHGAP28, KIAA1217,
MICALL1, MAP3K7CL, GPR155, PTGIR
